# Month Year 42 61 GSE107111 1

Organism: Homo sapiens
Source: Enrichr library RNAseq Automatic GEO Signatures Human
Set type: genes differentially expressed between conditions of a GEO RNA-seq study

Up-regulated or higher (250):
GGNBP2, KATNAL1, IGHV3-33, USP18, USP12, PTGER4, CAMK2D, IGKV1-5, GLO1, OAS2, CLEC2B, IGKV1D-33, RAB30, HSD17B4, CXCR4, THEMIS2, TACC1, IGHV3-21, IGKV1-39, OGFRL1, EIF2AK2, WDR27, SRSF11, DUSP6, TXNDC5,
CARD8, GPRIN3, GLCCI1, CREB3L2, ARHGEF7, RASAL2, CLNS1A, IGLV2-11, TRAM1, CMTM3, IGHV3-7, PFKFB2, IGLV2-14, SLC17A9, ABCG1, IGLC1, PIK3IP1, MTFR1, IGKV3-20, STAG3, TNFSF8, AP1B1, SPOCK2, HERPUD1, TENT5C,
RNASE6, GYPC, CHMP7, LDLRAD4, STT3B, ARAP2, GABPB1, FKBP5, IGKC, LDHA, LRIG1, CHST11, P2RX1, PARVB, SESN1, AHDC1, XAF1, CLEC2D, ZFP36L2, SSR3, SIAH2, CCDC6, LPAR6, RP11-236F9.2, MZB1,
GALNT2, SOCS1, ATP6V1A, SNX9, YBX3, RPS6KA3, GBP2, JAK2, IRF7, GNPTAB, PCDH9, IGHV3-23, ELL2, EIF2AK4, TMEM263, GBP4, PNPLA7, LIMK2, CPD, IFI44L, PTAR1, HSPA4, IGHV4-59, INSR, ABCA1,
KIAA0513, SLC9A7, NBPF13P, ATF7IP, LAP3, ATF7IP2, BTG1, DDX60L, PIM2, FCRL5, CNST, IGHA2, RIPOR3, COX5A, CELF2, ATP11B, TPD52, HAPLN3, GNA12, IGLL5, DAPP1, IKZF2, TTYH3, RGS1, PTPN1,
STAT1, SH3BP5, MEX3C, PDE9A, ABHD17B, ZNF107, IGKV1-13, PARP9, ZNF831, IGHV4-34, IQGAP2, AC098826.5, TMEM123, FAM177B, ERGIC1, ZCCHC10, CFLAR, BIRC3, CLN8, KCNA3, SPN, UBE2L6, CD164, RHEX, SLC38A1,
MAN1A1, UTRN, DNAJB9, AGO2, JADE3, TLE1, IFI6, LRRC41, PRDX6, IRS1, CERS6, IFIT3, CHST2, HS2ST1, PTEN, IL10RA, UBE4A, GRK3, OAS1, ZBTB16, IFNGR1, AHCY, PDK1, IGKV3D-11, IFNLR1,
SMAP2, CCND3, CYTIP, PITPNB, IGLV1-47, IFIT1, IFITM1, RCSD1, IGHM, ZEB2, IGLV1-44, ZNF101, KLHL14, ZNF706, DAAM1, TSC22D3, IL13RA1, PFKL, PRKCE, MBNL2, SAMD9L, SLA, MYLIP, DDIT4, UHRF2,
CERK, SNX5, SEC61A1, GMFB, PIP5K1C, APOL6, ZBTB10, HDLBP, IGHA1, PLCXD2, CASP3, HERC2P2, PDE7A, ZC3H11A, IGLV1-51, QKI, DIP2B, ISG20, ZHX3, ZAP70, MIB1, SRGN, GMFG, NCK2, PIK3CA,
TP53INP1, SRGAP2, STAT2, CEP85L, ARF4, ZNF318, JCHAIN, MFN1, XBP1, PLCG1, P2RX7, TAF1D, H4C14, AIDA, CALCOCO1, IFI44, DDX60, BCL2L11, PFKP, GAB1, IGLV2-23, PLSCR1, CEMIP2, SLC38A2, ISL2

Down-regulated or lower (250):
ABCA2, ABCC4, ABLIM1, AC240274.1, ACAP3, ADAM8, ADD2, AF011889.5, AFDN, AHNAK, AHNAK2, AIM2, AKT3, ALCAM, ALDH16A1, ALOX5, AMDHD2, AMPD3, ANK3, ANKMY1, ANKRD13A, ANKRD20A5P, ANTXR2, APBB1IP, ARHGAP25,
ARHGAP4, ATG16L2, ATP2B4, BAG6, BCAS4, BCL9L, BHLHE41, BMS1P7, CALHM2, CAMSAP2, CAPG, CAPN2, CARNS1, CBFA2T3, CBX7, CCDC50, CD27, CD37, CD82, CD86, CDC14B, CDK14, CIB1, CIC, CNNM4,
COL4A3, COL4A4, CORO1A, CORO1B, CPED1, CPNE5, CRIP1, CRTAP, CSK, CYB561A3, DCAF15, DENND5B, DEPDC5, DNAH1, DOK7, DYNC2H1, EEF1A1, EEIG1, EHD1, ERCC1, F8A3, FAM168A, FGD6, FLNA, FMNL1,
FTH1, FTL, GATM, GBGT1, GCNT2, GDF7, GDPD5, GPR132, GPR55, GPT, HAAO, HHAT, HPS1, HSF1, ID3, IER5, IFI30, IL18BP, INPP5F, ITGAL, ITGB2, ITGB7, ITPR3, KCNH8, KCNN4,
KCNQ1, KIF13A, KIF16B, KIF21B, KLHL29, LARGE2, LHPP, LMO4, LRRC56, LTB, LYL1, MAP2, MAP4K1, MAP4K4, MAST3, MBD6, METTL8, MFHAS1, MGAT4A, MLLT6, MOB3A, MTCL2, MYO1F, MYO1G, NBEA,
NEK6, NEO1, NEXMIF, NFATC2, NIPSNAP3B, NLRC5, NOXA1, NR3C2, NUDT4, ODC1, P2RY8, PATJ, PAX5, PCDHGB2, PCDHGB4, PCNX2, PDE4D, PDLIM1, PHF1, PIK3AP1, PIK3CD, PIK3R2, PKIG, PLD4, PLEC,
PLEK, PLEKHG7, PLP2, PLXNA3, POF1B, POU6F1, PPP1R16B, PPP1R9B, PPP6R1, PREX1, PRICKLE2, PRKCD, PRPF8, PRR12, PTP4A3, PTPN6, RADX, RAPGEF1, RARG, RELB, RHBDF2, RNF141, ROBO1, RP11-330H6.5, RPLP1,
RPLP2, RPS10, RPS26, S100A6, SACK1G, SAMD12, SARM1, SCIMP, SCRN1, SELENOM, SETBP1, SETD1B, SH2D3A, SH3BP1, SH3RF1, SIGIRR, SKI, SLC16A3, SLC22A15, SLC25A23, SLC25A42, SMIM14, SNED1, SNX22, SPIB,
SREBF2, SSBP3, STK10, SUN2, SWAP70, SYNPO, TCF7, TEDC1, TESK2, TEX9, TFEC, TGFB3, TLE3, TLR10, TLR6, TMC6, TMEM154, TMEM273, TNF, TNIP2, TNR, TOB2, TRAC, TSPOAP1, TTC12,
TTC22, UBTF, UBXN11, USP24, VARS1, VASP, VAV2, VCL, VPS9D1, VWA7, WBP2, WDFY4, WDR1, WNT16, ZBTB20, ZBTB32, ZBTB38, ZBTB4, ZBTB7A, ZMIZ1, ZNF335, ZNF580, ZNF711, ZNG1C, ZYX

Study: GSE107111
